CPC008 HT29 6H-ncgc00182361-01-10.0
Homo sapiens, Enrichr library LINCS L1000 Chem Pert

Set type: genes differentially expressed after treatment with a drug or compound
Resource: https://clue.io/

Up-regulated or higher (26):
ALDOB ANKRD12 APBB2 ARHGAP26 ATP2C1 BNC2 CAPRIN1 CASKIN2 CD44 CD81 CEP97 CLN3 DCAF11 DTL EML3 EP300 ERGIC3 IFNA2 INF2 INPP5D MSH6 PTK2B SH3BP5 SHTN1 SMC1A
TOX4

Down-regulated or lower (10):
ARHGAP33, AURKA, CLN5, CPNE6, DDB2, HBB, MAPKAPK2, NUS1P3, RECK, RETREG2
